Organism: Homo sapiens
Source: Enrichr library LINCS L1000 Chem Pert
Set type: genes differentially expressed after treatment with a drug or compound
Resource: https://clue.io/

Up-regulated or higher (82):
AASS, ABCA4, ABCC6, ADCY2, ADH5, ADK, ALDH6A1, APC2, APOA1, APOE, ASCL3, ASPH, BRAP, C11orf71, C19orf53, CALM1, CAMK2B, CAMTA1, CBLL1, CCDC59, CD300A, CDC25B, CPD, CRADD, CTTN,
CYP4F11, DFFB, DMWD, DNAH6, DNAJC4, DPP3, EDDM3B, EPS8L2, ERAL1, ESYT1, ETAA1, FAIM, FAM135A, FBXL12, FBXL6, FBXO41, FCGR3B, FLJ42627, FOXG1, GADD45B, GHR, GP6, GRIK1, GRN, HERC5,
HLA-DMA, HNRNPA3, IDH2, IFT122, ITGAV, JMJD7, JPT2, KCND3, KIF2C, KIR2DS5, MAN2B1, MEST, METTL4, NKAPD1, NOC2L, PAX4, PLCE1, PRCP, PTMA, PTPRC, RAP1GAP, RNASET2, RPAP1, SIRT3, SLC2A6,
SORBS3, SPAG7, TANK, TCP11L1, TIMCC, XBP1, ZC3H7B

Down-regulated or lower (53):
CCDC30 GRK3 CACYBP PRUNE1 ZNHIT3 DYRK2 ZNF586 CD24 CD84 CLDN9 SMNDC1 NR0B1 NPEPL1 HNRNPH2 KRT10 FKBP4 STAT5B ALDOA CCNC MELK NTRK2 EHMT1 LPGAT1 CANT1 ZNHIT6
PSME2 TERF2IP GFI1B BAD EGFR ADISSP ICAM3 MYL9 NRCAM ATP5MJ OXCT1 CDKL5 COPZ1 KRIT1 CD86 APRT ANK2 GNL3L ZNF787 ASCL1 ASB1 CCL5 RECK SHTN1 CHIC2
ZNF79 NR0B2 GPR25

Set: CPC008 VCAP 6H-vu0418934-2-10.0
